Set: GCSH
Species: Homo sapiens
Database: Harmonizome dataset LINCS L1000 CMAP CRISPR Knockout Consensus Signatures
Description: glycine cleavage system protein H (aminomethyl carrier). Degradation of glycine is brought about by the glycine cleavage system, which is composed of four mitochondrial protein components: P protein (a pyridoxal phosphate-dependent glycine decarboxylase), H protein (a lipoic acid-containing protein), T protein (a tetrahydrofolate-requiring enzyme), and L protein (a lipoamide dehydrogenase). The protein encoded by this gene is the H protein, which transfers the methylamine group of glycine from the P protein to the T protein. Defects in this gene are a cause of nonketotic hyperglycinemia (NKH). Two transcript variants, one protein-coding and the other probably not protein-coding,have been found for this gene. Also, several transcribed and non-transcribed pseudogenes of this gene exist throughout the genome.[provided by RefSeq, Jan 2010] (NCBI Entrez Gene Database, 2653)
Link: https://ncbi.nlm.nih.gov/gene/2653
Set type: gene perturbation
Association: gene-gene associations by differential expression of gene A following perturbation of gene B
Measurement: gene expression by L1000 assay

Increased expression (249):
SIRT3, SERPINA1, SRC, CHKB, CXCL9, CXCL10, HLA-DQA1, MARCKSL1, KRT18, UCP2, ALDH2, PEG10, HNMT, CTSZ, LGALS2, TUBB2A, IDO1, AKR1C2, LYZ, CNPY3, TADA2A, SHTN1, CAPG, MAGEA3, DLK1,
CETN2, IFRD2, IL7R, ID4, SCGB1D2, CFD, MUC16, KYNU, TLCD3A, GNAS, FAXDC2, CXCL11, TNFSF10, HOXB2, POLR2D, SELENOP, CPE, TNNT1, FGFR1, SCGB2A1, GYG2, QPCT, MPP1, CTSH, S100P,
GMPR, CLEC4A, ARG2, ALDH5A1, LYPD1, GALNT6, CX3CL1, SCNN1A, PEG3, INHBB, DHDDS, G0S2, SELENBP1, RASGRP1, MSMB, NFKBIE, SLC16A5, TCTA, AKR1C3, SLC22A4, RAB32, WARS1, ALB, NELL2, RNASE6,
IL2RB, COL4A6, CPVL, AFP, ARMCX2, FXYD2, COL1A2, CCR7, TALDO1, ASRGL1, GRB7, FGFR3, IFITM1, MMP13, LDOC1, SMARCA1, AKR1C1, SDC2, SERPINF1, SLAMF7, SERPINB9, DNAJB6, CS, SEZ6L2, ASNS,
DENND1B, TFDP1, NIPSNAP2, ACAA2, NQO2, MUC5B, ESD, RBM47, FAM13A, SELL, SERPINI1, KRT17, SLC25A46, MRS2, LTB, LGALS3, PNPLA2, SERPINB8, KLF5, ZNF195, MXRA7, SLC25A13, S100A2, XIC, PTPN4,
CP, HLA-DMB, BBOF1, NQO1, STEAP3, H2AC6, INAVA, POLR2L, TMEM14B, DEFB1, PCBP2, PBX2P1, ST6GAL1, KCTD14, ARFGEF1, SEPHS1, ZC2HC1A, CLEC7A, ID1, GFOD3P, PDGFC, KRT81, PDCD10, FIS1, COL6A3,
CASP10, BID, GTPBP8, RAD54B, CLMN, FKBP1B, PGGHG, EPCAM, BANK1, CFB, NFU1, IPO5, PLCXD1, ITM2C, FGL2, TOX3, BPHL, IL32, SLC7A11, FGA, MAP2K6, CD2, TGFBI, CD8A, AMT,
MRPL57, SIX1, APOA2, PSMA1, LBH, TMEM135, SLC35E3, ENPP1, RETREG1, MEA1, TM4SF1, SPAG16, SINHCAF, CLDN10, IGSF1, CES1, MB, COL18A1, PLBD1, MAGEB2, BEX1, CXCL13, ZNF239, MNDA, OPHN1,
BCAT2, CYP1A1, RANBP1, AHCY, UGP2, PPFIBP2, LEPROT, AIM2, E2F5, PCK2, SUCLA2, C11orf71, SIRT5, FZD5, EPS8L2, RAB20, ADAM28, GZMK, IKZF1, IGSF6, RGS10, SERPINA5, PLIN1, SNCG, ACOT9,
PLD3, IL10RB, RCN2, DOK5, MYBL1, AMZ2, PTGER3, AGRN, CSTB, SNX10, MLF1, SYNE3, CD3D, VAMP1, CHCHD2, BHLHE41, CYP4B1, ACOX2, CYBB, DCLRE1C, FCER1G, ASGR1, CIB2, SSR4

Decreased expression (250):
SERPINE2 MAP7 RB1 RAD23B PLA2G2A STK10 ADAMTS1 SLC4A4 ALDH1A3 F12 TPD52L1 NRCAM MGP IGFBP2 CXCL8 IFI6 CSRP2 CLTB EFEMP1 GRIA2 CRP VSIG4 GREM1 ITPRID2 PRR7
ZIC1 RBM34 SLC1A1 ZNF589 CXCL12 CNR1 LYVE1 SERPINB2 NOTCH2 MCL1 TAC1 MYB FGFBP1 RUNX1 CHP1 TFF3 NT5E NOTCH2NLA HOPX MYH11 DUSP1 HPGD SFRP4 NFASC CD59
PTGER4 ECM1 NEAT1 PDZRN3 HMGCS1 SRPX CCP110 EIF5A FBLN5 ATP8A1 HSPA1A CXCL5 RND3 KANK1 BMP7 PRG2 CD163 AEBP1 EFNB2 CXCL6 C9 MOXD1 SLC26A2 APOLD1 LUM
PLSCR4 GAS1 DCHS1 CASP2 GPM6A MS4A4A TRAPPC3 GPM6B CD164 TCIM GNG12 AOX1 SYNM C1R ARPC5L PSD3 TSPAN13 NETO2 PRSS3 MAP3K5 HNRNPAB FOXD1 HSD17B2 PDIA3 RFTN1
SUCO MYO6 JUNB ARL6IP5 JAM2 GUSBP3 ADI1 SMPDL3A SNAP25 VNN1 CELF2 ARPP19 TMED9 HECA CDK19 DNAJA3 DNAJC7 TDO2 IL13RA2 AMD1 CCDC47 AKR1B10 DCN EDN3 S100A8
EHHADH HSD17B6 NIBAN1 ENPEP PMP22 ADH1B PLA2G4C CTNNAL1 PROM1 RASSF1 TNIK IKBKE MMRN1 NPR3 LIPG NUSAP1 MX1 ABLIM3 CXCL2 KANK2 PHLPP1 LGALS4 VPS4B PDGFRA LTBP2
ADCY9 DSG3 THBS2 FAM30A NCKAP1L FGF1 PDLIM2 SLC20A1 MYL1 PNISR ATP2B4 MAF HIBCH MAOB HTR2B UBN1 AQP4 FOSB HIGD2A NRN1 ATP1A1 TSC22D2 LPCAT1 BASP1 GALNT7
COL14A1 LMO3 PHACTR1 MAOA CDK17 ABCA8 RARRES1 MFAP5 SERPINB4 CYP2C9 REV3L PIEZO2 IGLL1 OSBPL1A PENK SEPTIN11 PI3 TMEM100 MAX UGT2B4 SYT11 NCF4 OXA1L THBS1 GOLPH3
IFIH1 SCRG1 CTBP2 WWTR1 TYRP1 ABCB1 TUFT1 EDF1 SFRP1 CSRP3 IL6ST C4BPA MAN1A1 GATA6 MALL EEF1D SLC75A1 REEP1 PCNA SMARCA4 PTPRZ1 IRS2 MTCL1 SERPINB5 MRPS30
PAPPA2 TRAF3IP2 KLF4 SLC12A2 SMARCA2 TMEM158 PTHLH FCN3 APCS HS3ST2 AK1 FCGR3B DAB2 CTPS1 ZNF302 TSPYL1 SECISBP2L MED13L ATP10D MEX3C RMND5A ZNF365 BCHE RELN FEZ1
